Organism: Homo sapiens
Source: Harmonizome dataset LINCS L1000 CMAP Chemical Perturbation Consensus Signatures
Set type: small molecule perturbation
Association: gene-small molecule associations by differential expression of gene following small molecule perturbation
Measurement: gene expression by L1000 assay

Increased expression (161):
VDAC1, MGST2, CRLF2, RBM47, PLS3, SFTPD, RABGAP1, PMP2, SNRPF, OR1D2, SFTPB, SNX5, PLA2G3, SCEL, DMD, IPO9, CLNS1A, SYNGR2, LMO3, NUTF2, MALL, MAPK8, C3orf36, ABCA1, FLVCR2,
FOLR1, C1orf116, MUC1, ANOS1, CD86, HLA-DRA, APH1A, GNAQ, LTBP2, FNDC3B, ADGRF5, RUFY3, LPXN, HOPX, PTCD2, SFTPA2, DOCK1, RPL23AP32, IL36R, CD55, NKX2-1, KDM3B, RANBP17, RFTN1, HEG1,
ZNF93, AKAP1, IL2RA, PARVA, TMEM43, TYRO3, HLA-DPA1, MRPS12, EPHB4, LINC01963, POGK, SAP30L-AS1, TMCO6, AQP4, HSBP1, TBXAS1, GPRC5A, MET, EFCAB14, POMT1, CLIP1, LUC7L2, PDE8B, EMP2, PRKCI,
DOCK10, FEV, SNX13, LPP, VPS13D, GRIA1, RPN2, SIPA1L3, C19orf53, PARD3, RAD50, MAOA, CELSR1, GNG12, DOCK9, ZHX3, ANKRD26, MTREX, NME1, CSNK2A1, HNRNPL, DOCK2, SLIRP, NPEPPS, PLP2,
TRIO, TIMM50, TPP2, PBX2P1, KRT8, PALLD, IL27RA, HIGD1B, UCP1, STT3A, SOAT1, PGS1, RGS10, MYOF, WDR55, LXN, PRMT5, DCTD, ASH1L, AIMP2, LINC03124, ATP5MC2, SLC19A4P, RAI14, CCDC91,
BTF3, YME1L1, CSNK2B, GRIA2, IPO7, ZC3H7A, DENND2B, SNHG20, CDK4, DDT, IQGAP1, PTPN3, DNAJC2, NPM1, CAPG, RNASE6, MBTPS1, TOMM22, PAICS, ELOVL2, IRF8, PURA, ZNF85, RGS5, RPL12,
EPOR, SREK1, ZNF512B, PFDN2, LY86, SPINK5, MTA2, MAB21L4, CSTB, TNIK, KIF13A

Decreased expression (204):
PENK, LRPAP1, ALAS2, TRIM58, CRTAM, SYT1, MMP9, BLCAP, ELAC2, HOXA1, CAMP, PRKCB, MTHFD2, FDFT1, MMP8, RPS15, SYNE1, PYCR1, PNP, CEACAM8, ARG1, RPS15A, KDM4C, NENF, NNAT,
RPS27, PGLYRP1, GCK, NFE2, RBM38, SIGLEC6, CBFA2T3, CDH22, TINAGL1, BPI, GNRHR, CHPF, EMILIN1, GYPE, BMP6, H2AZ1, FCGRT, KDM7A, HOXC5, CDC34, PRF1, GPRC5D, EPB42, PTN, PRR5,
DMTN, KLRK1, MAGEL2, BPGM, ST18, PTK2B, MAN1A1, CD160, PROM1, PIPOX, VNN1, CHI3L1, SLC4A1, SLC28A3, ADGRG3, HSD11B1, KLRD1, PTH1R, SLC30A10, STK32B, HBQ1, EYA1, TXK, HLX, GIT1,
SLC67A2, IRF3, LIPC, TNFAIP6, GRB7, IL18RAP, JHY, ABHD10, PF4V1, TBXA2R, NDUFV1, APOA2, SELE, CNMD, MFAP3L, RPS27A, KIAA0513, SARAF, PADI4, DPY19L1P1, H1-10, GALNT11, CLEC11A, TERF2IP, SLC22A17,
GFOD1, COL21A1, DPT, OLFML1, VSIG10, CCN4, CD8A, RHCE, NKG7, REN, WASL, EGR4, CBLB, MAP2K3, GCA, KIF17, ALB, OGDHL, CYP7A1, ATP4B, ARHGAP4, GNB1, GZMH, NUDCD3, USP53,
LIPF, MMRN2, ATP6V0A1, CD8B, GPX7, AHSP, OSR2, AHSG, HBD, CCL5, RXRB, CKAP4, HAAO, IRF1, SPSB3, OSBPL2, HK3, TUBB2B, FGF13, YBX2, RPL6, RNF125, ANAPC5, UPK1A, MYO1D,
FZR1, CXCL3, DYNC1I1, HLA-F, AMPD1, KLHL27, PDPN, MAEA, LYRM9, AKR7A3, TUBB1, NCF1C, SLC6A8, TUBB4A, ABCB9, ISL1, CYTH4, RPLP1, SOD2, CDR2, BMX, GMPR, PLCD1, SLC13A1, ANPEP,
DMPK, MYCN, INTS15, ANO3, KLRF1, KLK5, GRK6, TBX21, TBC1D30, PMCH, IL6R, BBS9, NTAN1, PCK1, DNM3, PTGFR, IFT20, MSRB1, MATN4, CEACAM21, YPEL1, RPL37, MAPK13, HOXC10, CIRBP,
RPS3A, NAALAD2, CNPPD1, COL2A1

Gene list: BRD-K00218068
